# BRD-K92428232_GSK-461364_A375_24_h_3.33_um

Organism: Homo sapiens
Source: Harmonizome dataset LINCS L1000 CMAP Signatures of Differentially Expressed Genes for Small Molecules
Set type: small molecule perturbation
Association: gene-small molecule associations by differential expression of gene following small molecule perturbation
Measurement: gene expression by L1000 assay

Increased expression (44):
- 1060P11.3
- ABHD4 (abhydrolase domain containing 4, N-acyl phospholipase B)
- AKT1 (AKT serine/threonine kinase 1)
- AMIGO2 (adhesion molecule with Ig like domain 2)
- ASS1 (argininosuccinate synthase 1)
- AUTS2 (activator of transcription and developmental regulator AUTS2)
- BAG2 (BAG cochaperone 2)
- BEX1 (brain expressed X-linked 1)
- BIK (BCL2 interacting killer)
- C1S (complement C1s)
- CCN1 (cellular communication network factor 1)
- CEACAM6 (CEA cell adhesion molecule 6)
- CEP15 (centrosomal protein 15)
- CLDN18 (claudin 18)
- CTSE (cathepsin E)
- DUSP1 (dual specificity phosphatase 1)
- EFEMP1 (EGF-like fibulin extracellular matrix protein 1)
- EGR1 (early growth response 1)
- GATA6 (GATA binding protein 6)
- GDF15 (growth differentiation factor 15)
- GPNMB (glycoprotein nmb)
- GPX2 (glutathione peroxidase 2)
- GREM1 (gremlin 1, DAN family BMP antagonist)
- H2BC12 (H2B clustered histone 12)
- H2BC12L (H2B clustered histone 12 like)
- HMGCS1 (3-hydroxy-3-methylglutaryl-CoA synthase 1)
- IRAG2 (inositol 1,4,5-triphosphate receptor associated 2)
- IRS1 (insulin receptor substrate 1)
- ISOC1 (isochorismatase domain containing 1)
- KRT19 (keratin 19)
- KRT4 (keratin 4)
- LGALS4 (galectin 4)
- NSDHL (NAD(P) dependent 3-beta-hydroxysteroid dehydrogenase NSDHL)
- ODC1 (ornithine decarboxylase 1)
- PAWR (pro-apoptotic WT1 regulator)
- RGS2 (regulator of G protein signaling 2)
- S100P (S100 calcium binding protein P)
- SLC2A3 (solute carrier family 2 member 3)
- SQLE (squalene epoxidase)
- SQSTM1 (sequestosome 1)
- TIMP1 (TIMP metallopeptidase inhibitor 1)
- TPSAB1 (tryptase alpha/beta 1)
- TPSB2 (tryptase beta 2)
- VDAC1 (voltage dependent anion channel 1)

Decreased expression (66):
PACSIN3, STMN2, MPZL2, CCNF, NLRP2, FZD10, CA2, GOLM1, ATP8A1, SCAND1, IGF1R, GRIA2, ARG1, HLF, NES, KRT10, ATP1B1, SLC16A3, CDC42, CPM, SLC26A2, TNFSF10, IFI6, RDX, NFIB,
SMAD1, UBE2C, SPTBN1, FAM30A, SOX9, CXCL6, CYTL1, CIRBP, CD59, CSGALNACT1, SCGB2A1, HOXA5, GRB14, CXCL12, LIG1, CDK1, CD36, MAP2K6, S100A7, SCGB1D2, ARMCX2, RELN, SELENOP, EREG, NEFH,
PEG10, SRP72, ADGRG6, LAPTM4B, CCNE2, SRSF6, DPP4, PSPH, AKAP7, NOTCH2NLA, TOP2A, PLK1, RBP1, SLC26A3, SCGB2A2, ELP1
